# BRD-A58767537_afatinib_SKBR3_24_h_0.04_um

Organism: Homo sapiens
Source: Harmonizome dataset LINCS L1000 CMAP Signatures of Differentially Expressed Genes for Small Molecules
Set type: small molecule perturbation
Association: gene-small molecule associations by differential expression of gene following small molecule perturbation
Measurement: gene expression by L1000 assay

Increased expression (58):
- PLTP (phospholipid transfer protein)
- YPEL5 (yippee like 5)
- TPSAB1 (tryptase alpha/beta 1)
- SLC35E2B (solute carrier family 35 member E2B)
- GUSBP3 (GUSB pseudogene 3)
- STAT3 (signal transducer and activator of transcription 3)
- LOC100272216
- AKAP9 (A-kinase anchoring protein 9)
- CA4 (carbonic anhydrase 4)
- TSC22D1 (TSC22 domain family member 1)
- ZNF551 (zinc finger protein 551)
- CD55 (CD55 molecule (Cromer blood group))
- TPP1 (tripeptidyl peptidase 1)
- ATP9A (ATPase phospholipid transporting 9A)
- TFAP2A (transcription factor AP-2 alpha)
- ABCG1 (ATP binding cassette subfamily G member 1)
- CAPN1 (calpain 1)
- CD9 (CD9 molecule)
- SDCBP (syndecan binding protein)
- CLIC5 (CLIC family member 5)
- HP (haptoglobin)
- CERK (ceramide kinase)
- MVP (major vault protein)
- CTSS (cathepsin S)
- SULT1A1 (sulfotransferase family 1A member 1)
- AMIGO2 (adhesion molecule with Ig like domain 2)
- CPA3 (carboxypeptidase A3)
- STC2 (stanniocalcin 2)
- USP9X (ubiquitin specific peptidase 9 X-linked)
- VPS28 (VPS28 subunit of ESCRT-I)
- HECA (HECA ribonucleoprotein granule regulator)
- SELENBP1 (selenium binding protein 1)
- CPM (carboxypeptidase M)
- TXNIP (thioredoxin interacting protein)
- SPDEF (SAM pointed domain containing ETS transcription factor)
- STOM (stomatin)
- MPO (myeloperoxidase)
- SAT1 (spermidine/spermine N1-acetyltransferase 1)
- PDCD4 (programmed cell death 4)
- GLUL (glutamate-ammonia ligase)
- ADM (adrenomedullin)
- NIBAN1 (niban apoptosis regulator 1)
- FHL1 (four and a half LIM domains 1)
- HBP1 (HMG-box transcription factor 1)
- C3AR1 (complement C3a receptor 1)
- ADRB2 (adrenoceptor beta 2)
- MS4A4A (membrane spanning 4-domains A4A)
- XBP1 (X-box binding protein 1)
- DEPTOR (DEP domain containing MTOR interacting protein)
- ESR1 (estrogen receptor 1)
- OBSL1 (obscurin like cytoskeletal adaptor 1)
- TRIM2 (tripartite motif containing 2)
- 1060P11.3
- ZSCAN18 (zinc finger and SCAN domain containing 18)
- ATP2A3 (ATPase sarcoplasmic/endoplasmic reticulum Ca2+ transporting 3)
- PLPP2 (phospholipid phosphatase 2)
- CITED2 (Cbp/p300 interacting transactivator with ED-rich tail 2)
- PRKAR2B (protein kinase cAMP-dependent type II regulatory subunit beta)

Decreased expression (64):
- STMN1 (stathmin 1)
- ARPP19 (cAMP regulated phosphoprotein 19)
- KIF20A (kinesin family member 20A)
- CXCL14 (C-X-C motif chemokine ligand 14)
- KRT5 (keratin 5)
- FN1 (fibronectin 1)
- CDK1 (cyclin dependent kinase 1)
- BIRC5 (baculoviral IAP repeat containing 5)
- PNP (purine nucleoside phosphorylase)
- TRIP13 (thyroid hormone receptor interactor 13)
- GINS2 (GINS complex subunit 2)
- CD24 (CD24 molecule)
- MSMO1 (methylsterol monooxygenase 1)
- CXCL8 (C-X-C motif chemokine ligand 8)
- JPT1 (Jupiter microtubule associated homolog 1)
- RRM2 (ribonucleotide reductase regulatory subunit M2)
- CDC42 (cell division cycle 42)
- LMO3 (LIM domain only 3)
- SCD (stearoyl-CoA desaturase)
- POSTN (periostin)
- MYBL2 (MYB proto-oncogene like 2)
- CEP55 (centrosomal protein 55)
- FABP7 (fatty acid binding protein 7)
- ABAT (4-aminobutyrate aminotransferase)
- CCNA2 (cyclin A2)
- AURKA (aurora kinase A)
- HMGCS1 (3-hydroxy-3-methylglutaryl-CoA synthase 1)
- KRT6B (keratin 6B)
- SCG2 (secretogranin II)
- YKT6 (YKT6 vesicular SNARE protein)
- HSP90AA1 (heat shock protein 90 alpha family class A member 1)
- TMEM38B (transmembrane protein 38B)
- NUP85 (nucleoporin 85)
- GBP1 (guanylate binding protein 1)
- KRT14 (keratin 14)
- TTN (titin)
- EIF5 (eukaryotic translation initiation factor 5)
- MYBPC1 (myosin binding protein C1)
- AKR1B10 (aldo-keto reductase family 1 member B10)
- PLK1 (polo like kinase 1)
- NEB (nebulin)
- EGR2 (early growth response 2)
- CRYAB (crystallin alpha B)
- MELK (maternal embryonic leucine zipper kinase)
- CKS2 (CDC28 protein kinase regulatory subunit 2)
- TACC3 (transforming acidic coiled-coil containing protein 3)
- MAL (mal, T cell differentiation protein (MAL blood group))
- PCDH9 (protocadherin 9)
- S100A2 (S100 calcium binding protein A2)
- SIVA1 (SIVA1 apoptosis inducing factor)
- PITX1 (paired like homeodomain 1)
- GAL (galanin and GMAP prepropeptide)
- KRT6A (keratin 6A)
- SPINT2 (serine peptidase inhibitor, Kunitz type 2)
- UBE2C (ubiquitin conjugating enzyme E2 C)
- CDC25A (cell division cycle 25A)
- UBE2S (ubiquitin conjugating enzyme E2 S)
- SRSF7 (serine and arginine rich splicing factor 7)
- IL1RN (interleukin 1 receptor antagonist)
- ASF1B (anti-silencing function 1B histone chaperone)
- CSTA (cystatin A)
- NR2F6 (nuclear receptor subfamily 2 group F member 6)
- GPX3 (glutathione peroxidase 3)
- CSE1L (chromosome segregation 1 like)
